Organism: Homo sapiens
Source: Enrichr library LINCS L1000 Chem Pert
Set type: genes differentially expressed after treatment with a drug or compound
Resource: https://clue.io/

Up-regulated or higher (10):
- AAGAB (alpha and gamma adaptin binding protein)
- AHCYL2 (adenosylhomocysteinase like 2)
- ALG8 (ALG8 alpha-1,3-glucosyltransferase)
- CACNA1I (calcium voltage-gated channel subunit alpha1 I)
- DNMT1 (DNA methyltransferase 1)
- DPF2 (double PHD fingers 2)
- FOXM1 (forkhead box M1)
- KDELR2 (KDEL endoplasmic reticulum protein retention receptor 2)
- MTCL1 (microtubule crosslinking factor 1)
- OXA1L (OXA1L mitochondrial inner membrane insertase)

Down-regulated or lower (6):
ATP6V1C1 CASP1 CCNC CEACAM5 EYA2 XPNPEP2

Gene set: CPC005 MCF7 6H-eugenol-10.0
